Organism: Homo sapiens
Source: Enrichr library LINCS L1000 Chem Pert
Set type: genes differentially expressed after treatment with a drug or compound
Resource: https://clue.io/

Up-regulated or higher (126):
ABCG1, AGR2, AMIGO2, ANXA4, APOD, ARHGAP12, ATP5MC2, ATP9A, BECN1, BNIP3L, CAMK2N1, CAMLG, CAPN1, CCNG2, CD44, CD55, CDK19, CDK7, CDKN1B, CEACAM5, CEACAM6, CIRBP, CLDN4, CRISP3, CTDSP2,
CTSL, DNAJC12, DSG2, EFNA1, EIF3D, EIF3F, EIF4B, ELF3, ERBB3, ESR1, FOXO3, FXR1, FXYD3, GALNT6, GALNT7, GARRE1, GCC2, GDF15, GOLGB1, GPR137B, GULP1, GUSBP3, H2AC6, H2BC5, HBP1,
HES1, IFI16, IFITM1, IGBP1, IMPDH2, IRS1, ITPR3, JUP, KAT6B, KIZ, KLF6, KLHL24, KRT19, LCN2, LETMD1, LGALS8, LINC00342, LOC100272216, LTA4H, LXN, MAFF, MAGEA3, MAGEA6, MGLL, MLPH,
MUC5B, MVP, MXI1, MYLIP, N4BP2L2, NBR1, NCK2, NOP53, OPTN, PCMTD2, PIK3IP1, PLEKHA5, PNRC1, POLR1D, PRAME, PTPN12, QARS, RAB13, RAB9A, RGS10, RPL36, RSL1D1, S100P, SAT1, SCGB2A1,
SECISBP2L, SERPINB1, SLC44A4, SNHG32, SPDEF, SPTLC2, STAT6, SYF2, TBC1D9, TMC5, TMEM63A, TMPRSS4, TNIP1, TOMM20, TRAF5, TRIM2, TSC22D1, TSC22D3, TSPAN1, TXNIP, UBXN1, WNT5A, XIST, YPEL5, ZKSCAN1,
ZNF277

Down-regulated or lower (116):
AEBP1 NME1 DHCR24 LRRC59 CDK1 CTPS1 TMEM45A PARP2 LMO3 LUM UCHL1 PHGDH MARS1 SCD TCF4 PCCB CDC20 ZWINT PSMB3 LMNB2 HLA-DQA1 PLOD2 SFTPB SLC5A6 TYMS
FRZB FADS2 ATAD2 GAL CSTA CDH2 DTL PRC1 MGP BIRC5 TRIP13 CA2 BEX1 PCDH9 PTGDS CDC6 HSPA1A KPNA2 MCM4 GNAS HACD2 S100A2 AURKA GOLT1B HLA-DQB1
RDH11 ADH1B SMC4 CDC7 INSIG1 HSPH1 SRM SLIT2 GCLM CNN3 LAMP3 SRPRB E2F2 ASNS CXCL9 RRM2 TPSB2 SDC2 CCL19 DHCR7 H2AX CDC42 TUBG1 SLC16A1 ICMT
GSTA1 ABAT TMEM97 PPIC MELK AKR1C2 RGS4 CKLF IGFBP5 ADGRL2 CCN1 TPSAB1 BCHE GPC3 MSMO1 MYBL2 HACD3 PNP ASPN RFC4 CDC25A FABP7 CYP1B1 ITGAE EIF4E
NUSAP1 ATP6V0E2 CKS2 COL6A1 SCG2 PEG10 CYCS HNRNPAB CDKN3 FADS1 UBE2S CCL2 SPARCL1 TLK2 CCNA2 FGFR3

Set: LJP006 SKBR3 24H-GSK-2126458-0.12
